Organism: Homo sapiens
Source: Enrichr library LINCS L1000 Chem Pert
Set type: genes differentially expressed after treatment with a drug or compound
Resource: https://clue.io/

Up-regulated or higher (53):
- APOE (apolipoprotein E)
- IPO7 (importin 7)
- MTCL1 (microtubule crosslinking factor 1)
- NTRK2 (neurotrophic receptor tyrosine kinase 2)
- CCT8L2 (chaperonin containing TCP1 subunit 8 like 2)
- GATA1 (GATA binding protein 1)
- GDI2 (GDP dissociation inhibitor 2)
- CALY (calcyon neuron specific vesicular protein)
- RRN3 (RNA polymerase I transcription factor RRN3)
- E2F3 (E2F transcription factor 3)
- HTR3A (5-hydroxytryptamine receptor 3A)
- ABCB9 (ATP binding cassette subfamily B member 9)
- DYRK2 (dual specificity tyrosine phosphorylation regulated kinase 2)
- CCDC15 (coiled-coil domain containing 15)
- KAT8 (lysine acetyltransferase 8)
- HK1 (hexokinase 1)
- RPAP1 (RNA polymerase II associated protein 1)
- ATP5MJ (ATP synthase membrane subunit j)
- PPIL2 (peptidylprolyl isomerase like 2)
- AGPAT1 (1-acylglycerol-3-phosphate O-acyltransferase 1)
- ASIC2 (acid sensing ion channel subunit 2)
- BCAT2 (branched chain amino acid transaminase 2)
- TBC1D1 (TBC1 domain family member 1)
- BAG4 (BAG cochaperone 4)
- VAV3 (vav guanine nucleotide exchange factor 3)
- NUBP2 (NUBP iron-sulfur cluster assembly factor 2, cytosolic)
- ACOX1 (acyl-CoA oxidase 1)
- PUM2 (pumilio RNA binding family member 2)
- BBIP1 (BBSome interacting protein 1)
- PRL (prolactin)
- ID2 (inhibitor of DNA binding 2)
- FPR2 (formyl peptide receptor 2)
- CCL19 (C-C motif chemokine ligand 19)
- IL13RA1 (interleukin 13 receptor subunit alpha 1)
- HBS1L (HBS1 like translational GTPase)
- AKTIP (AKT interacting protein)
- DAB2 (DAB adaptor protein 2)
- ACTL7A (actin like 7A)
- FZR1 (fizzy and cell division cycle 20 related 1)
- DRD1 (dopamine receptor D1)
- CCR9 (C-C motif chemokine receptor 9)
- CASP6 (caspase 6)
- CTNNA1 (catenin alpha 1)
- TPI1 (triosephosphate isomerase 1)
- CDK13 (cyclin dependent kinase 13)
- ARHGAP25 (Rho GTPase activating protein 25)
- BMAL1 (basic helix-loop-helix ARNT like 1)
- GLS (glutaminase)
- CDC45 (cell division cycle 45)
- KANSL2 (KAT8 regulatory NSL complex subunit 2)
- APOBEC3G (apolipoprotein B mRNA editing enzyme catalytic subunit 3G)
- AP3S2 (adaptor related protein complex 3 subunit sigma 2)
- TCP10L3 (t-complex 10 like 3 (pseudogene))

Down-regulated or lower (36):
GPR65 PMP22 ATP6V0C TGM2 CENPN BTN3A3 BRD3OS BAIAP2 EEF1A2 MSX1 TGM1 BBS4 KAT7 TEK ANKRA2 CCNC MAMLD1 AKR7A3 SNHG20 RARB DNTTIP2 EIF4B CCHCR1 AAK1 ATG12
KLF3-AS1 DDX17 CAPN6 PMS2P5 ALDH18A1 MARS1 PIK3R3 NPBWR2 HTR5A CHML CDC40

Gene set: CPD001 PC3 24H-azathioprine-10.0
